Organism: Homo sapiens
Source: Enrichr library LINCS L1000 Chem Pert Consensus Sigs
Set type: genes differentially expressed after treatment with a drug or compound
Resource: https://maayanlab.cloud/sigcom-lincs/#/Download

Up-regulated or higher (243):
MAN2B1 IRAK1 OGFOD3 COL3A1 IGFBP2 PIGT SERPINE2 NDUFS7 FST SFRP4 LDOC1 PLBD1 METRN RER1 QDPR MSRA GALNT12 EIF2S3 PARK7 PILRB UBE2E3 TRPC1 CTSV SCP2 XPNPEP1
SH3BGRL SDC2 EIF5A MAGT1 ASAH1 AIDA ARB2A TAP2 SDF4 LGALS3BP UFM1 THBS2 HACD2 STT3A DNPH1 HMGN5 AGPAT1 TSPAN13 ADD3 CFH HUWE1 OVGP1 TCL1A CSF2RB CXCL9
AKR7A3 COL18A1 EIF4G3 OARD1 DVL1 CXCL5 TSPAN31 CYBRD1 PCSK6 HLA-DQA1 CNBP TUSC3 ITFG1 PIGG ZNF532 DDOST GUCY1A1 ERAP1 COXFA4L2 CTSC CYBA GOLGA8A COG5 NPIPB3 MTA1
FASN ATP6AP1 POSTN NPDC1 CFB SPARC CETN2 HSPG2 COL1A2 C3 ASPN GPM6A SERPING1 CARS2 IL2RG TSPAN3 SSR4 DYNC2H1 PRDX4 ACADM LYPLA1 PCK1 SERPINF1 P4HTM DNAJC10
VPS13B ACAT1 CCN1 TCIRG1 GAA PRDX3 PBX3 SLC75A1 SKP1 AGRN ADCY7 DAD1 GLUD2 AHCY RPS5 ADK MAGEA6 LRRC15 INHBA HIP1 MXRA5 OS9 TIMP3 CHPF ENPP2
ITGB5 CLEC11A GHITM FIBP ITGAV LRRFIP1 PLVAP PLAT CAD PBLD HMGA1 MMP9 CYFIP1 SLC39A6 MDFIC LTBP3 GPNMB IDS RPIA FGFR3 CLC EXOSC5 BSG CCNL2 RBM3
CTNNAL1 DST VPS13C HGF CLU CYBB PRKAR2B TMEM14A ALCAM FAM120A VNN1 SNX10 MAN2B2 TFPI2 CRTAP PLXNA3 FKBP10 ZSCAN18 BACE2 NRP1 ADI1 CAV2 CTSZ TMEM14B ALDH7A1
MAN2C1 CERS6 ACP6 HPRT1 EGR1 ISG15 LAMP1 ALDH5A1 LTB DIAPH1 BCAP31 FLT1 GLUD1 SEMA3B OGT TSPAN7 HSD17B4 F3 MCUR1 BBIP1 ITPR3 RGS5 BAG6 MAGEA3 COL11A1
MSN IFITM1 SH3YL1 GUK1 LAMB2 F2R TSPAN4 DHCR24 ASAP2 SEL1L3 COL4A5 FAM3C PROS1 PLS3 THY1 APOM GNG10 ANKRD10 CHKB SCG5 COL6A3 TMEM45A LAMA5 PSMB9 SPG11
PRAME PGGHG LPL ISYNA1 AP3S1 VWA8 NTS SERPINA1 COL5A2 GPX1 SLIT2 SCG2 ACOT7 ATRAID OXCT1 PLXNB1 CALD1 DYNLT3

Down-regulated or lower (248):
ABCF3, ABL1, ACBD3, ADGRG2, ADM, ADNP, ADO, ARHGEF3, ATP1B1, AURKA, AVPI1, BAG3, BAG5, BASP1, BCL3, BLCAP, BMP7, BTG1, BTG2, CANT1, CCNA2, CCNF, CDC20, CDC25A, CDC25B,
CDC42EP4, CDCA4, CDK7, CDKN1A, CDKN1B, CDKN2AIP, CEACAM5, CEBPA, CEBPB, CEBPD, CEBPZ, CGRRF1, CHIC2, CHMP7, CKS2, CLP1, COIL, CRNKL1, CTCF, CX3CR1, CYP1B1, DBF4, DDIT4, DKK1, DNAJA1,
DNAJB1, DNTTIP2, DUSP5, EED, EFNA4, EIF4A3, FADD, FASTKD5, FBXL14, FBXO34, FEM1B, FOSL1, FOXO1, FOXO3, FRAT2, FZD7, GABRP, GADD45B, GCLM, GDF15, GEMIN4, GNE, GRWD1, GSPT2, GTF2B,
GTF2E1, HERPUD1, HES1, HMGCS1, HMOX1, HOXA10, HPS6, HSPA14, HSPA1A, HSPA2, HSPA8, HSPB8, HSPH1, ID1, ID2, IDI1, IER2, IER3, IER5, IGFBP4, IMP3, INSIG1, INTS12, IST1, JCHAIN,
JMJD6, JUNB, JUND, KANSL2, KAT7, KEAP1, KIF2A, KLF10, KPNA2, KRT14, KRT15, LTF, MAPK6, MARCKS, MARCKSL1, MAT2A, MED17, METTL18, MFAP1, MID1IP1, MKNK2, MPHOSPH10, MRFAP1L1, MRM3, MRPS2,
MSH6, MSMO1, MYBPC1, NDC80, NET1, NFIL3, NFKBIA, NGDN, NKX3-1, NOAZFP, NOL11, NOP56, NR2F6, NRBF2, NRIP1, NRN1, NUP50, NUP62, NXT1, PANK2, PCNA, PCP4, PELO, PEX11B, PHF20,
PIGC, PLAGL2, PLIN2, PLK1, PLPP3, POP7, PPFIBP2, PPM1D, PROM1, PRPF4, PSMD11, PSMD12, PTRH2, RAB9A, RAE1, RANBP6, RAP2B, RBM15, RBM38, RGS2, RHOB, RIN2, RNF111, RNF139, RPP38,
RRAGA, RREB1, RSBN1, RYBP, SAP30, SCAF8, SCGB2A2, SEC24B, SEMA4C, SERPINB5, SESN1, SFN, SGK1, SIX2, SLC25A44, SLC30A1, SLC38A2, SLC61A1, SMAD1, SMAD7, SMG8, SNX11, SOBP, SOCS1, SOX4,
SOX9, SRGN, SUV39H1, TAF5, TBP, TBPL1, TBX3, TEFM, TFAP2C, TFIP11, TGIF1, THAP11, TIPARP, TMEM11, TMEM70, TNFRSF1A, TOB1, TOB2, TRAPPC3, TRIM29, TRIM32, TSC22D2, TSPYL5, TTC4, TTI2,
TUBA4A, TUBB3, TUBB4B, TXLNA, UMPS, USP1, USP22, UTP3, VEZF1, VGLL4, WDR6, WDR82, WEE1, WIPF2, XBP1, YTHDF1, ZBED5, ZC3H4, ZDHHC7, ZFP36L1, ZFP36L2, ZNF12, ZNF146

Gene list: PIK-75
